Organism: Homo sapiens
Source: Enrichr library RummaGEO DrugPerturbations 2025 (part 1 of 2)
Set type: genes differentially expressed after treatment with a drug or compound
Resource: https://rummageo.com/

Up-regulated or higher (1834):
GRWD1 PARP6 ARFGEF2 CRYBG3 PRPF19 KIF23 RPS4X CD9 DBI DSCC1 MRPL41 CCDC25 MLLT11 LVRN CCDC86 P2RX4 SERPINA1 DYNC1LI2 CLEC2L KRABD1 SNTA1 FADS2 TMEM151A EEF1A1 TSR2
LAMA4 MND1 TCF25 PRKD2 TPT1 POU6F2 NDUFAF3 ATAD3B VCP SLC26A6 PDE4D MYLIP ICMT CPEB2 NDRG4 DKK3 DHCR24 SEC16A TCAIM MTTP EFR3A PCBD1 MRFAP1 MIMS1 RNF19B
NUBPL SMG6 STK32C ARSD NIP7 ACTN4 AIG1 ASNS DNAJC15 SLFN13 PHF24 NR4A1 PRELID1 SEH1L SHMT2 TBC1D4 CPVL PCDH17 GP2 PPP1CA GAS2L3 POPDC3 FBXL3 CNOT6 KIF5C
SLC27A4 GPX8 RACGAP1 FGA GEMIN5 DNAJC21 PSMG2 ARHGAP5 CDC20 AP4S1 CCN6 NDC80 SEPTIN11 TACC1 CCS CASK LY75-CD302 DDX56 PITPNA UNKL TTPAL TANC1 GLIPR1 RPF2 PDAP1
AFAP1L1 SLC16A1 LMBR1 TRIM28 R3HCC1 HSDL2 SCGN EIF2B3 IGFBP2 HDAC6 PCDHB11 RPL13A LACTB2 PHLPP2 QSOX1 DSG3 PRDX1 RIMBP2 ALDH1A1 FABP5 FBLN2 GATA6 PDCD5 A2M TMEM64
CORO2A PI4K2B RPL23A TKT MCC ZNF444 PDLIM7 SPSB1 ST6GALNAC6 PYGL GSR MUSK FCHSD2 DPYSL2 FLNB MARS1 CCR6 CRISPLD1 KCNK5 ZDBF2 MATN2 HCN4 DDC AHCY EIF2S2
CEP85 SLC38A1 CALM3 PBK CTU2 HAVCR1 GNB2 WDR48 CNOT11 USP45 TMEM131L CHN1 SBF1 SUSD2 PPFIA3 ID1 STX12 TRANK1 CRYZ TF KPNA3 RORA SECISBP2 ITIH1 AKR1A1
TPI1 SFTPA2 SLC6A9 THOC1 BMP2 GTF2F2 POM121 UBE2Q2 ECH1 GRK6 CD164 ZFPM1 DHRS7 MT1E A1CF TUBB8B SERPINE2 ZNRF1 UBR3 PA2G4 LOC112694756 AKR1C2 RSL24D1 SMPDL3B ACACB
MUC3B CCT7 FLNC CNTNAP2 PLPP7 BCL2L13 SGCB XRN2 UCP2 EPHA5 MRPS2 SLC1A1 GNS KIFC3 RPL6 UBB TPM2 EMID1 CLU HEATR5A RPSA2 GASK1B TIMM44 TUBB2A COPE
GABRR1 VLDLR PABPC1 SRPRA BLMH PLBD1 RPL35 ELOVL6 HSP90AB1 CPOX NOP56 TMEM8B STARD10 WIPF3 RPS14 SLC25A24 SHE FBXO2 PRKD1 HNMT STEAP1 CD99 STT3B CTNNB1 GPRIN3
RBM3 LPIN1 PRMT5 LGSN TAOK2 COPG1 MYL12A GOLGA4 DDIAS SNX33 CADPS2 ARNT2 CMPK1 PPP3CB RPL4 AEN CHORDC1 FITM2 ABCC4 CTSL NDUFV1 LPAR3 NLRP1 P3H1 C18orf54
FASN CPM ARIH2 PIGA STS AFG3L2 STXBP5 AKR1B10 MRI1 FGG GPR180 SLC12A4 MT1G LTO1 TOX4 NRCAM SMIM3 KLHDC8B PGM3 MORF4L1 TMEM178B PGBD5 HMGB2 WDR91 SEC13
HSPD1 CEP76 MIA3 ROCK1 GABARAPL1 CTSE PITPNM1 MSMO1 SLC39A14 DNAJA4 XBP1 DCUN1D4 VRK1 SYNM RPL36A PTTG1 SPDL1 TBC1D2B OXCT1 ARMCX4 LOXL2 NSMF GUCY2C LMF2 AKAP17A
TMBIM6 HYOU1 FHIP1A SEMA6B HSPA1B ANXA1 TPM4 NOP9 CADPS IMPDH1 SLC25A38 UBE2S CNN3 ANO6 VAV2 CXXC1 SFPQ CARNMT1 TUBA1C REEP6 DNALI1 LRWD1 MZT1 PRPS1L1 TOP6BL
RAB3IL1 TMEM135 SH3KBP1 HSBP1 NKX6-3 DIMT1 NPDC1 TFRC CERS6 FZD4 PDHA1 NME1 HMGCS1 XRCC1 BNIP3L C1orf21 EBNA1BP2 CDC42EP2 GGH UQCRB PLPPR1 LDLR STOM AEBP1 SPOPL
METTL1 FDFT1 INPP4A JUND RSU1 SPAG5 ABCA1 OAT SPINK1 SLC2A6 RGS16 TJP2 RPL18A MAP2K1 BEX4 TFPI2 EPHX2 SLC35A2 G2E3 TMEM141 ODF2 RPS3A FASTK NEMP1 MGAT5
PDHX FURIN BRAF ALDOC CHST11 FMOD NANS UBE2J1 COL1A1 ZDHHC18 LRIG3 VCAN RCHY1 B4GALT4 TSPAN18 MTFR1 NLRP4 MT1H ZNF512 REX1BD C2orf69 CIZ1 SURF6 ACSS2 FDPS
RND2 RB1 HOXC9 ACTR1B ATF4 RPL7 PLA2G7 STAMBPL1 LDHA BAZ2A RHOA STC2 GALNT5 DYNLL2 SIRPA PITX2 PRELID3A STAT6 STOX2 PCDH1 SLC25A5 LRPAP1 RHBDD3 BCAR1 CCDC88A
CLCN2 HEBP2 MRPS26 FZD7 ACAN EEF1D TSC1 TSPYL4 RPL15 MICAL2 IL32 SNX9 ZNF445 C12orf56 CLRN3 HM13 CADM1 ALDH3A2 ZNF670 PLPP5 DYSF CCNG1 DIPK1B MRPL51 GPRASP2
PDE3A ID3 PCOLCE DIAPH3 VILL C5 RPL26 PGF TMEM245 IHH RGN RFPL4B RPS28 ELOVL4 KHDRBS3 UGCG SCAP NDUFB11 SCFD1 CNTROB RPL5 PON1 DNAJA3 PPP3CA MYBL1
FKBP11 ALG11 SERPINA4 SH3TC1 TENM2 TCHP MGLL SH3D19 LGR4 SMOX PATL1 RPS6KA3 RABGGTB SURF2 LIPG TMEM50A EPB41L1 CRB2 TENT5C RBBP7 KDM6A HSP90B1 RPL17-C18orf32 PTGR1 KIAA1191
ENOSF1 CCDC8 ST3GAL2 PCDHA4 PKMYT1 SLC6A4 SLC51A APLP2 ACADSB MT2A HCCS DFFA GDF11 CEP78 RPS20 DBT SND1 TLE3 GREB1L PELO AARS1 STRN3 RASL12 LZTS3 AKR1B1
ACY3 UTS2R SERBP1 SPARC TOMM5 PCYT2 SFXN5 USH1C MT1F EGFL7 RRAGD ACOX2 PDLIM3 UBE3C DUSP5 PVR PRMT1 FTSJ1 RAPGEF1 PTPN23 FXR2 RPL32 DCDC1 ANKRD11 WDR5
RPS23 CEBPB SYAP1 FKBP1A MORC4 TUBB6 YBX3 GABRG1 PAQR7 RPL11 H2AC19 TCEAL9 LAMB1 ARMCX1 ADRM1 WIPF1 ACSL1 H2BC11 EFR3B PCSK9 PSAPL1 NRBP1 SETD7 RPS5 TNFRSF10D
HEBP1 USP9X VPS36 FBXW5 TRPC6 CCSER2 TRAPPC2 OXSR1 EEF2 SLC7A11 ASAP3 ITM2B CDK16 DGKK DNAJB9 ANXA6 RNMT EIF4EBP1 ATRIP FRMD3 HCAR1 RPS17 MASTL JAKMIP2 TIMM17B
CDC25A LRRC28 LARS2 GSTM1 ADGRG6 MAPK8 NSD1 VCL GRIA3 COL4A5 LGI2 GPCPD1 BIN1 PYCR1 CTSV PTPRN2 ARFGEF1 ANO3 DRAM1 NEO1 TCOF1 BHMT2 CCDC69 ATP5MC1 AJUBA
NCAPG EDF1 EIF4B RIOX2 EWSR1 ALPK2 CYP19A1 GPAM ECE1 RCAN3 TMEM134 TCF7L2 MYCBP2 ZDHHC5 ACVR2B MAP4 SSB MED19 DDX54 GALNT17 SNAI1 EEF1G AP1M2 CDCA7 ABLIM1
NBPF1 PRCP SLC19A3 EIF3CL SH2B2 DHX38 SMPDL3A CD44 FAM219A CYP4F3 FARSA SELENOO CHCHD10 ETFA YWHAE FMN1 UBA1 USO1 NR2C2AP IGFBP4 KIF21B GALNT10 STARD4 SNCAIP GNPDA1
NLE1 DUSP4 S100A10 SLC29A2 LPAR6 NLN NPTXR PER2 ISX TP53I13 SERPINE1 SPTLC3 CA12 MYBBP1A CDC42BPB ZWILCH VDAC1 ADGRD1 MICB NELFB PKDCC RPL22 ABTB1 VTN PABPC4
RAB2A SERP2 ASH2L SMC5 SCRIB DZIP1 DYRK2 FERMT1 SUGP2 RACK1 ATP1B2 EGFLAM ABCG8 SLC17A8 REEP4 TFCP2 SELENOH WASHC4 RPL3 LAMTOR4 CCL20 MOSPD2 PALLD METTL3 SERPINC1
GSTO1 MRPL52 SKA1 ACVR1B TGFBR3 ISOC1 IGSF1 EYA4 ENPP1 NRP2 GGT1 FAM151A PSAT1 PLG TXNRD1 RPL28 RGS14 CALR DMD POLR2A FST SLCO2B1 SLC2A13 PFAS STMN3
ARHGAP25 SEC23A PFKM TP53 SLC25A6 KANK4 DDX3X PKM GXYLT2 H2BC12 FBXO10 PCOLCE2 NOP53 ANXA2 E2F1 USP46 ARF3 TTC22 COCH FGF19 CRTAP KLF5 LONRF1 PCDHB16 USP14
PAIP2B DDB1 AKAP1 HNRNPL DOK4 SLC2A8 CTXND1 NDUFAF2 LDLRAP1 FRMD4B ORM2 CDC45 RAB3C TIMM10 OPLAH LDLRAD4 ICAM2 STXBP1 MYO1A PRPF8 CALCOCO1 KALRN ARRB1 CCNC SLC25A3
FZD9 GULP1 ATXN1L PRPF4 OLA1 ANTXR2 H2AX MAVS AP1G1 PRDX3 DCAF4L2 DYNC1LI1 PPA1 ANGPT1 CSRP1 TRIM38 LFNG CDH17 APMAP RALY NAP1L1 SRMS CLPTM1 TCP1 POLR3G
SH3RF2 VAPA ATP6V1B2 CDC42EP5 CMC2 VCAM1 TENT5A EFCAB14 B9D1 WDR45 DAAM2 ACD MYO18A LAPTM4B TERT IMPA2 MAPK4 EIF1AX RPS2 PHLDB2 SCD GNB4 RPL7A ALDH1L1 DCAF4
HSPA2 GCLM RPSA TOMM40 LRRC8C MTLN ADAM23 MAGIX HSD17B11 KCNJ16 FABP1 ADGRV1 ANO4 KLHL14 CSF3R UNC13C NIBAN2 SLC35G2 NRG1 AGPAT4 RHOC SULF2 TSC22D3 RARS1 ALDH1L2
WDR1 RAB31 SLC44A5 CARD6 NR4A2 HSPA8 RFLNB RNF24 CCN2 ATG14 SEC24A CCNB3 BRMS1L GNG11 KIF15 PGRMC1 MGST2 PPP1R3A QARS1 ASMTL PARM1 MED12L SLC7A5 UCHL3 NAT8
TP53I11 MDFI CLIC2 NOC2L KLF12 CSF1 PAWR SLC25A21 SLC20A1 SMARCA5 LMNA HMGN2 KLF11 DGAT1 SCARB1 ICAM3 CCAR2 PDZRN3 PRAME ERGIC1 NHP2 HOXC6 TPCN1 RRBP1 CCT2
TRAPPC2L GRHPR EIF5 BCAT1 SLC7A2 DYNLT5 NOAZFP CENPN SNX7 NUDT8 SNTB1 ANTXR1 YARS1 GOLGA8A MARVELD1 SACK1D SUFU SGK3 ACACA IMPDH2 COL6A1 FAM174B C19orf33 RPS8 TBX3
ETV4 ITCH JADE3 APOA1 RPP25 MCCC2 ATP2B4 PCSK5 H2AC25 NFE2L2 GPKOW LIN28B DNM1 IDI1 RPL18 FIS1 NQO1 ZNF660 DUSP9 MYL12B CD302 NR2F2 TBL1X TFF2 ATP6AP2
P3H3 GYG2 SPRY4 SOAT2 ATAD3A SMIM29 LYAR HTRA3 CD99L2 ATP5MF HOXC4 SPRY2 ENTPD4 SLCO4C1 NFATC3 CLASP2 SLC25A37 LRP2 CES1 HFE RAB11FIP5 PDHB RPL21 NEURL1B SMARCD3
ATP13A1 RPL12 HSPB6 CHKA KDM5C PRTFDC1 ARAP3 TMA7 RPL39 PRR15 GALP PRXL2A PLTP ENO1 GJA1 TMX2 DRG2 SCGB1D1 CPNE1 DEPP1 DUS2 CCND1 PGM2L1 REXO2 DNAJC5
PPP4R1 COG3 ELAPOR2 RUNX1 MAP1B USP24 MBOAT4 TERF2IP UQCRC1 APH1B DPH2 RPL31 SACS RPL36AL TAC4 CITED2 SAP30 RCE1 SNRPB SLC31A1 SARDH MINK1 DRC11 GTPBP6 SNRNP70
CDK18 NDUFB8 CLUH PPP6R1 TTLL11 ATP8B2 HMGCS2 RPS6KB2 SEC24C PRDX2 DPYSL5 KLHDC4 CENPT RPL37A NAV1 AMIGO2 NRIP3 ANO10 DSTN KLC3 HPX ZBTB5 HSD17B4 LMAN1 COL4A6
S100A6 TRIM26 TFR2 CPNE2 TMEM160 ZNF423 SET RHOD DIAPH1 TBC1D9B BEX2 LPAR1 WASF3 CCDC141 STK35 ISCA1 ARID3B RPLP1 HUWE1 AKR1D1 FLRT3 MXRA8 IARS1 EBPL PPM1E
TUBB3 TRPM2 GNG4 ATAT1 ABCG2 CDCA2 N4BP3 IFIT5 PIR OSMR GAMT SOX12 MAP3K20 LPCAT3 FAM3C STUM NKX3-1 UPF1 PLEKHG6 TMED9 GBA3 AGO1 URI1 PLPBP ALG3
MKI67 CEP192 P4HA1 KDELR2 ARL4C MKRN3 FYN RPS15 SMCHD1 ADAMTS12 ZNF852 MCM7 COL2A1 RNF38 BCORL1 AFF1 MYCN NME1-NME2 PTGES2 SDCBP PSMD14 AKR1C1 CIB2 CD7 DUSP12
SPG7 SRXN1 SCAF11 FBXO31 SLC13A5 RRS1 TRIM8 RPS3 WDR72 SEC31A ABCE1 KARS1 TECPR2 FTL CALM1 PPM1K C3orf70 CFH NUP188 CNNM4 XYLB UBE4B RAMP1 C8orf58 SDR42E1
BCAP31 SARAF MLF2 PLCD1 ZNF395 CERCAM RPL36 SLC3A2 TMEM214 MRPL11 CCT4 CYP51A1 COL12A1 PHGDH P4HA2 MAFF RIN2 VDAC3 PEG10 EIF3G ACSM3 CALU RBM10 B4GALT7 AK4
ST3GAL1 DPYD ICA1L IFT57 PARP14 ACAD11 SLC17A9 FAM222A COLEC12 KLHDC2 TSPAN7 PPARGC1B SPIRE1 DHCR7 HHEX UQCC1 NIPSNAP1 USP32 PIM2 LMO7 CANX ACVR1C LRRC3 FANCA CHST6
GHITM ABCA2 GPR158 NACA CEP250 DCTPP1 HSPH1 PPP1R12C ADAM28 ZNG1F NOP16 PRTG SLC25A15 TGFBR2 FGFR1 SERPINF2 LEPROT SLC51B SLC35H1 COPS5 HES6 FGFR4 RPS12 MYL6 LMO4
NAPG NHLRC3 P2RY6 PHPT1 GINS4 MYH4 CD248 APOM IFFO2 DENND1A ECPAS NAGS SLC16A3 VPS35L MSRB3 NOTCH2 EDC4 PPP2R3A ZNF22 GOLM1 TINAGL1 ACLY ACHE SF3B3 MCM8
RDH11 CAPN7 DYNC1H1 PTP4A2 PMEL ZNF844 ALDH18A1 SYT7 ITPRIPL2 MAST2 MAB21L3 KREMEN1 NDRG1 EPB41L5 RRP9 DYNC1I1 PCDHGA2 ZNF439 SLC35D1 RPL37 RECQL4 SUV39H1 MVK POLR2C RBM23
CREB3L2 CDH23 VSIR BHMT DCAF10 S100A11 SLC2A1 TSPAN14 ULBP3 SVEP1 PPP2R2A MAB21L2 TMEM176B PCDHB13 TRABD2B P2RY2 ATP2A2 SERPING1 RUBCNL ENDOD1 POLR1E PAXX COMMD6 RRP12 MAN1A1
MT1X PMPCA PHETA1 CPSF1 MTHFD1L FAF2 CHRM3 NME2 SPTBN1 LAP3 REXO4 CST3 XRRA1 WDR13 TM4SF1 HIF1A YTHDF3 CDX2 AHNAK HOXC10 PRMT7 PROC DTD2 IDH3A TNFRSF11B
ARMC1 AFF2 RNF128 MAD2L2 CCDC152 PRKAA1 MT1M AGPAT2 SLFN12 WFS1 CKAP4 GPX1 SUGT1 ZNF33A CDYL2 HEY2 CNKSR3 ABCD1 TIMP1 RUVBL2 PTMS CAMK2N1 NKX2-8 ATP5F1B NAA15
MXI1 TMF1 GATM DLAT MVD SLCO1A2 HNRNPA1 RPL35A PKP3 H1-2 UBP1 LRRFIP2 PCDHB8 ADAM9 PLCE1 TGIF1 PRKAR2A AMBP TUBB4B H4C15 LCAT VPS37A AHSA1 MED27 SMN2
AMPD2 TNFRSF10B CALD1 TMOD1 MAN2A1 CREB3L1 SORCS2 MATN3 PLCXD1 MX2 HNRNPH1 CTDSPL DLC1 KRT8 ATL3 CLCN3 FES RNF4 PHLDB3 TMEM132A GSTK1 NPM1 NR6A1 BNIP3 SYNE4
PCK2 PRLR CCDC22 PGM1 LRRC27 CYP4F12 ABHD5 RDX DPYSL3 COL26A1 SELENOP MERTK ITGA9 KIF16B NSFL1C CKAP2 SGTB PRDX4 KTN1 HSPA5 PSMB6 NIBAN1 MMP15 SLC44A2 DOK7
EMP3 GSN ITIH2 METAP1 COX4I1 EIF4A1 DDX49 MAP1LC3B DUSP6 SEC61A1 ZNF778 BRDT KIF12 PSMF1 ADGRE5 INSIG1 SMC1A NPTN RPS7 ANKRD13D NDUFV2 LIFR SURF4 SLC5A12 ADISSP
CLSTN1 TM4SF5 SDHB ZNHIT1 PUDP SLC25A18 TUBA1A PDPK1 GXYLT1 DNAJB1 PQBP1 TRIB3 SRGAP2 RPAP3 DHRS4L2 SRR RPL8 PTPN2 MAU2 MASP1 FN1 FAM162A CLIC4 NDUFA13 CYP26B1
ADA2 MTHFD2 NPPB TWF1 MAGEB2 TXN2 CECR2 LARP1 TRIM14 MMAB KIAA1143 UNC5B KRT18 RAPGEF2 GRIPAP1 RNPS1 RPS24 GRK2 DGAT2 DHX30 PNMA2 HSP90AA1 IPO4 TERB2 DNAAF3
PHF8 TXLNA PPP1CC MMP17 PANK3 DEF8 RPL10A ERGIC3 FNDC3A CLIP4 ERI1 DIS3 GANAB CREB3L3 RAB11FIP1 NAMPT EML1 MAN1B1 MMP24 CPB2 EMC10 BORA HAMP PHYH PODXL2
YBX1 EIF3C CMBL MED22 LYZ TMEM109 FAM13A HGD PSMD7 CDC25B GTSF1 GNL3L CMTM6 KCNH7 C11orf24 OLFM3 PTPN20 MRPL35 TTR WDR45B ADCY5 KCNE3 MID1IP1 PTK2B RBP4
DCHS1 ARRDC3 COTL1 ST6GAL1 EMP2 RABAC1 ATP5MC3 NUTF2 ERLEC1 ALDH2 SNX5 STEAP2 IGFBP6 IFT27 AP1B1 TMEM82 TBCA CLDN6 FBL GNAZ SPRYD7 CKB RPS27L TNFRSF21 IKBIP
NES CD38 ZNF280B TRPM6 H2AC6 TOMM34 PCDHB5 HABP4 SLC38A4 MYL9 PSME4 DEPTOR RPL14 SAT2 C1D RRM2 IDH1 CAPN5 TFE3 DHRS4 ANKRD52 CMTM7 RPS9 PCM1 PFKFB4
CLDN2 SLC43A1 TUBB2B FHL2 SLCO2A1 ABHD12 MKRN1 TRIM71 GSTP1 DDIT4 MUC15 MRPL13 HNRNPAB HADHA TMED5 SLC2A10 REPS1 MELK ANGPTL3 SLC20A2 CORIN PXMP2 PYGB IGSF3 SHISA5
ENTPD6 TWSG1 TMEM176A NAPEPLD VSNL1 QDPR RIN1 NME6 GASK1A RNASE4 MARCKS KDELR1 HSPA9 SACM1L NF2 DTX4 KDM2A BPNT2 BTG2 CDT1 LIMS4 RPL29 GIGYF1 LGALS3 NAA11
PHETA2 ROMO1 JCAD HSD17B10 ORC6 SMTN EPHA2 NEU4 GPT2 TRAM1 IL6ST SREBF1 ANG PDK3 PCDHB3 MAP3K6 TMEM138 MORF4L2 SEZ6L2 CA2 F12 CD276 WDR3 COL11A1 MYH9
TAGLN LIMCH1 FGB NEB ZCCHC7 RPL22L1 FBLN5 SOCS1 ANXA5 AUNIP KIF2A KCNC4 PDCD6IP GAPDH SMAD6 FAM241A S100P PHYHD1 UTP20 PLAAT3 MT1A TP63 MEF2B SLC4A7 TIMP3
TYMS ESYT1 ARSL HIGD1A PCDHB14 CYRIA NOB1 DOK1 CCDC183 GRK3 NPTX2 HECTD1 MAPK8IP2 OSBP CYB5B CNN1 AGPS PDLIM5 FTH1 PLA2G4A KIAA0586 DMXL2 FRAT2 LRCH1 S1PR3
CDO1 UBE2L6 CHPT1 HMGCR MDGA2 MTUS1 ATP7B SLC16A5 PCBP2 ANAPC15 SLC6A11 THOC3 ZDHHC8 BRINP3 SAPCD2 CTSF IRF8 ABCG1 SLC25A1 ATP1A4 PPP2CB SYTL5 ZC3H18 ITGA6 CDHR2
LYSMD3 C1QBP JSRP1 YIF1A TSKU INPPL1 EXOSC3 COL1A2 PGAM4 IQCJ-SCHIP1 NPC1 OTUD5 MRPL24 ETV5 FIGNL2 AGXT2 RPL41 THBS4 SRC CSRNP1 GRK5 MRPS35 HDHD5 GFPT1 PAPSS2
RPLP0 ATP5F1A CNTNAP4 SF3A3 ACAA1 SMARCC1 YES1 MACIR ZC3H13

Down-regulated or lower (1756):
SERPINI1, MPZL1, PEG3, ZNF502, RB1CC1, BANF1, NEBL, TMEM14C, AZGP1, FSTL3, SRARP, VAT1, SLX1B, PLD5, SNN, CDK13, LAMA5, MKNK2, PDK2, CMTR1, NFIA, RBAK-RBAKDN, PRCC, MPZ, DECR1,
ZNF219, MFSD6, SLITRK5, XRCC5, AHR, SPNS1, TRABD2A, POGZ, COIL, STAP2, NONO, DOC2B, BRWD3, RNF208, NAA40, TCF7L1, ZNF532, LARGE1, CDIN1, EPDR1, RABGAP1L, ORMDL3, CCDC127, SOX6, PNPLA2,
MMP11, ASPNAT, ATF6B, PATJ, SF3B4, RPLP2, AIMP2, CCDC9B, CCDC92, ADAP1, ZNF347, IRAK2, GFI1, GET4, PPIC, FGFR2, PROM1, PTPN12, FOXRED2, FAM168B, DNAJC12, LPAR2, MAP4K4, MB21D2, ATXN7L3,
ANLN, CKM, LRRC37A3, KLF9, ZNF12, CD83, MDK, H2AC19, LYPD6B, FAM89A, NBR1, VMA21, BAZ1A, ARHGAP26, GSAP, DDX42, DDX56, IGFALS, SLC35C1, PRUNE1, PTPMT1, TMEM184A, RNASEH2A, COQ7, TNS3

Gene list: GSE151412 2 V 1 SORAFENIB HUMAN
Study: GSE151412
